Organism: Mus musculus
Source: LncRNA2Target, expression changes after lncRNA knockdown or overexpression

Genes that go up (66):
Shisa3 Slamf6 Egfbp2 Tfap2b Pxdn 9430037G07Rik Foxb1 4930550C14Rik Trpm3 Itga4 Lin7b Heph Usp26 Or4c123 Zbtb42 Kcnmb4 Fv1 Tnfrsf9 Mylk2 Lrrc4 B130040O20Rik Kcnh5 4930595L18Rik Dmbx1 Amn1
Ccdc78 Tsga8 Or5b104 Rspo3 Klk10 Gm2861 Or4c11 Txnl4b Marchf4 Rpe65 Frzb St8sia4 Arrdc5 2310047K21Rik Prss21 Mtx3 Tnfrsf11b Ca12 Xlr Thsd4 Cdh8 Actl6b Gpr156 Erap1 9530039L23Rik
C030009O12Rik Hbb-b1 Nr2f6 Hgf Rab34 9230116L04Rik Tppp2 Ankrd63 9430099H24Rik Gdap1 Taar4 Sp110 Gprasp3 Tax1bp3 Has2 Myt1l

Genes that go down (29):
Ankrd27 Itpka Kif5a Apoa2 Prx Pi4k2b Dlgap3 Sh3gl2 Tbc1d13 Clasp2 Tbx3 Oxct1 Igsf21 Manba Iqcg Mylpf Fuom Ass1 Cobl Arl5c Cidea Zfp42 Ipo11 Fam25a Itgb7
Acsbg3 Clstn3 Acap1 Aqp3

Experiment: linc1572 experiment 145
